Set: Celastrol
Species: Homo sapiens
Database: Enrichr library Proteomics Drug Atlas 2023
Set type: proteins whose abundance changes after treatment with a compound
Resource: https://www.nature.com/articles/s41587-022-01539-0

Up-regulated or higher (147):
CCN2, ABCB1, ABCB6, ANXA1, PRG4, NGFR, CBR3, MAP2, TIMP2, GCLM, SERPINB8, HMOX1, MYH6, C1QTNF3, OTC, SELENBP1, ARG2, ZSCAN26, ZNF697, GDF15, VTN, ALDH1L2, SERPINI1, SLFN5, MLF2,
ADIRF, WDR45, ANGPTL4, ERN1, SEC24D, MYH1, IGFBP3, HSPA13, IP6K2, OSGIN1, SESN2, DNAJB4, MYL3, APOL2, HSPA5, HSCB, SORBS1, B4GALT5, PSAP, CEBPB, ULBP1, QSOX1, PCBD2, TIMP3, NCKAP1L,
CBR1, FSTL3, BHLHA15, NQO1, F10, LRP10, BLVRB, OSGIN2, MAP1B, MYH7B, TXNRD1, PAH, CASP4, NF1, CLGN, MAP1LC3B2, YPEL5, ALDH1L1, SKIL, BAHCC1, SQSTM1, GSTM5, FGF19, PLEK, FOSB,
TNFSF9, KDM6B, MYH2, ADGRG1, THBS1, HSPB1, CCPG1, SPINT2, SEMG1, HSPA8, AKNA, TRIM16, UPP1, SLC7A11, F5, NFE2L2, TRIM38, SERPINH1, MFGE8, IFRD1, SERPINE1, CA3, ACTN2, ME1, ARMCX3,
APP, FTH1, NALCN, GTPBP2, MT2A, BAG3, TIMP1, OLFML3, ZFP36, APOE, MT1X, DIP2C, AZGP1, HERPUD1, HBA1, TRIB3, HSPA1A, GSTA1, CDKN1A, HSPA6, AKR1C2, SRXN1, CHMP1B, PSMC1, CYP4F11,
MYBPC1, LAMB3, ENTPD7, TTN, COL2A1, KIAA1217, PDCD4, CTSL, F2, LAPTM4A, REEP4, GCLC, CPN1, CLU, NIBAN1, BHMT, ADAM17, ALKBH6, TSPYL2, ALDH8A1, RIOK3, PLEKHH2

Down-regulated or lower (146):
ABLIM2, ADAM19, ANLN, ANP32A, ANTKMT, ARHGEF4, ARL2BP, ARMC6, ASB13, ASF1B, ASNSD1, BRAT1, BRIP1, CASP2, CCDC138, CCN3, CDCA2, CIP2A, CLCN5, CLNS1A, CLSPN, CNTRL, COA7, CYP24A1, CYP51A1,
DCLRE1B, DDX11, DHCR24, DHRS3, DNAAF5, DONSON, E2F2, E2F8, EI24, ENDOG, EPOP, ESPL1, EVA1C, EXO1, FAM111B, FANCA, FANCD2, FANCE, FANCI, FBXO5, FDXACB1, FOXRED2, GCAT, GMNN, GON7,
GREB1L, GRPEL2, GTF2A1, H3C1, HEATR3, HELLS, HEXD, HSD11B2, IL17RB, IPO4, KEAP1, KIF22, KLHL2, KNL1, KPTN, LANCL3, LZTS1, MAP3K1, MTFR2, MTG1, MTPAP, NCAPD3, NCAPH2, NDUFA3, NPM3,
NTHL1, OCIAD2, ODC1, ORC6, PAQR4, PCLAF, PEG10, PER2, PIMREG, PITX2, PKMYT1, PLEKHA3, PLK1, POLE4, PPP1R35, PRC1, PRR11, PTMA, PTPRU, RABGGTB, RAD54B, RARA, RARG, RASA4, RCE1,
RCN2, RECQL4, RIBC2, RNF138, ROS1, RRM2, RTEL1, RTL8C, RTTN, RWDD1, RXRA, RXRB, RXRG, S100A5, SAPCD2, SCARA3, SKP2, SLC25A28, SLC25A29, SLC25A39, SORL1, SORT1, SPC24, TACSTD2, TCF3,
TEDC2, TIMELESS, TIMM8B, TINAGL1, TMEM102, TMEM129, TMEM131L, TNS4, TOMM7, TONSL, TP73, TRIB1, TYMS, UBE2C, UBE2R2, WASHC3, WNT16, ZC3HAV1, ZNF296, ZNF428, ZNF628
